# TSPO

Organism: Homo sapiens
Source: Harmonizome dataset LINCS L1000 CMAP CRISPR Knockout Consensus Signatures
Set type: gene perturbation
Association: gene-gene associations by differential expression of gene A following perturbation of gene B
Measurement: gene expression by L1000 assay

translocator protein (18kDa). Present mainly in the mitochondrial compartment of peripheral tissues, the protein encoded by this gene interacts with some benzodiazepines and has different affinities than its endogenous counterpart. The protein is a key factor in the flow of cholesterol into mitochondria to permit the initiation of steroid hormone synthesis. Alternatively spliced transcript variants have been reported; one of the variants lacks an internal exon and is considered non-coding, and the other variants encode the same protein. [provided by RefSeq, Feb 2012] (NCBI Entrez Gene Database, 706)

Increased expression (245):
HSPB1 RNASE1 CCN2 AKAP12 HOPX DAPK1 TM4SF1 CASP10 MS4A4A XIC ARID4A AUTS2 LMO3 CHST15 SCD5 GIMAP6 SPRR1B FABP1 KRT20 CLEC2B DIPK1A GPA33 OPHN1 SPON1 CLIC5
LY96 TSPYL5 NEDD9 LPIN1 MEF2C KLK5 CXADR LAMP3 BMP7 HMGCS1 NFKBIE SLC16A1 IARS2 ROBO1 SPINK2 ALDH5A1 LRP4 LAPTM4B TYRP1 KHDRBS3 IGFBP2 PROM1 MAB21L2 IL13RA2 DOK5
AQP3 CPVL VSIG4 ELK3 ADAMTS1 S100A8 PDGFRA CD59 ALDH1A1 DUSP5 RGCC AMDHD2 CEMIP CRABP2 FCGBP S100A9 DCN MYH10 TOX KRT1 SLC7A7 BEX4 PI3 CXCL8 HPGD
PEG3 IGFBP5 CDH17 PELI1 RHOC TP53I3 SPINK5 MCL1 APOLD1 HTR2B GUCY1A1 RGS1 ICAM2 TCTN2 CD200 SFRP4 ATP10B MAFB CFI SMAGP ALDH1A2 SOX11 CEACAM5 AP1S2 BEX1
TNFAIP3 KLK10 RAPGEF2 DOCK4 SAMSN1 EDN3 F2R TCF7 KLF6 MTUS1 PRDX4 GPRC5B GIMAP4 GSTA4 MYO5A ADM PON2 SLC26A3 RCAN1 PLAU TSC22D2 S100A7 SFRP1 HSPA1A CIAO3
KLF4 WWTR1 GNAS LGALS4 IFI27 FABP5 C1orf115 TNFRSF17 AHNAK PAPSS2 CARHSP1 USP32P2 NDN RHOB SGCE SYNE1 IFITM2 SCEL TSPAN7 ERG SLC1A1 GULP1 FNBP1 SIRT3 NEBL
CD34 CRK ACP6 ARHGEF3 CHST12 CCNA2 LSM5 PRKCB NME4 SPP1 ASS1 VNN1 TMEM100 NOX1 PALLD GUSBP3 GPRC5A SLC12A2 DEFB1 IER5 PLK2 ISG20 POU2AF1 NRN1 ADI1
PDZK1IP1 FKBP11 EFNA1 RAPGEF5 SCGB2A2 OPN3 CEACAM1 CCNG1 CD53 SERPINB2 MALL ADAT1 RRAGD UPP1 FAM30A DSG3 EIF5 ARL4A C1QB CX3CL1 PNMA2 POU4F1 GPR137B DHRS3 CILP
SPRR1A FGFBP1 BBOX1 XPO7 NTRK2 LY6D MYO1B PPBP SPARC INAVA MDK KLF7 ZHX2 PDE4B ATXN1 ANXA1 GGH CD163 FAR2 CA12 BCAT1 MEP1A CD96 ALOX5AP IKBKE
HMOX1 CD99 ECM1 ATP5PD C1QA ZNF395 PNMA1 CHP1 SETD5 ATF3 GAS6 EMX2 PCK1 DYNLL1 MERTK EMP1 RBM34 VPS37B TRIM29 DAD1

Decreased expression (226):
ADO, PCNA, LYZ, MMP1, NEFH, TCN1, S100P, RNF167, MSMB, CD9, CCNB1, CNPY3, KRT19, IGF1, TFF1, GSTM3, LUM, HK2, TGFBI, TACSTD2, EGR2, TNFAIP2, AGR2, HLA-DQA1, MLPH,
MS4A1, SORD, G0S2, MS4A3, SLC2A1, RTN1, PLCB4, NIBAN1, RCAN2, PLD3, TXNDC9, MMP7, MOK, CFD, LMNB1, MAOA, SLC44A4, LGALS1, BNIP3, POLR2I, GPX2, BASP1, PHACTR2, NR2F1, PCP4,
FRS2, IL10RA, HS2ST1, TFF3, FGL2, OLFM4, PRKAR2B, LGALS3BP, TMEM158, ZBTB18, PF4, CRISPLD2, AOX1, SERPINF1, S100A4, GPX3, COL4A5, PDLIM3, CST7, MUC5B, RELB, SSX2IP, CTSH, RRBP1, SPOCK1,
SERPINA1, MXRA5, SPIB, SIDT2, SNAI2, PRPF4, STK10, KYNU, CXCL9, KRT7, CYTH1, MB, SLC6A8, PTGER2, COL16A1, PMP22, NTS, PRSS21, CDH1, SLC38A1, SLC43A3, SCG5, ASPN, IL7R, SOWAHC,
NXN, NQO1, CHKB, FOXC1, PDGFRL, CHGB, GAS1, FBLN1, PRDX2, SNCA, TNNT1, WASL, GATA2, SELENBP1, COL14A1, SCGB1A1, PRKACB, NPY1R, TMPRSS4, METRN, EMP3, HMGN5, COL6A3, AZGP1, MBL2,
MPO, ID1, TGFB1, LGALS2, ADCY1, BICC1, AKR1B1, RARRES1, CCDC69, BTG2, RAP1GAP2, TAGLN, AKAP8L, UBE2M, DPT, BTK, VCAN, DACT1, MAD2L1, VEGFA, KRT13, CHRDL1, PRR7, TOB1, DACH1,
SLC16A6, TIMM17B, PRB3, NAPA, ENC1, PPM1H, GNLY, DKFZP586I1420, CST4, MTARC1, ALDH1A3, CBX6, CPS1, MKNK2, CRYM, MEIS2, OGN, NOTCH2, LAMA2, NSMF, MTCL1, LTF, BLTP2, TFRC, MAP7,
STATH, GSDME, ZDHHC11, PSCA, PLXNB2, NBPF10, CRIP2, TMSB15A, SRPX, COQ8A, SV2B, FLNA, NNMT, HIC2, SLCO4A1, RGS10, PTGES, DMBT1, INTS6, LRP8, CPM, ARHGAP29, SCPEP1, PLXNC1, PTGIS,
EDNRA, C4BPB, CELSR1, NELL2, TXLNA, STEAP3, ALDH2, HSD11B1, PLAAT3, VAMP8, SPOCK2, CNTN1, SPINT2, TYMP, FCGR2B, CCR1, GABRE, ATAD2, VIPR1, OSR2, SLC19A2, AKR7A2, TBC1D9, ANXA6, DNAJC12,
ACTG2

Link: https://ncbi.nlm.nih.gov/gene/706
